Organism: Homo sapiens
Source: Harmonizome dataset CM4AI KOLF21J CRISPRi Gene Perturbation Atlas
Set type: gene perturbation
Association: gene-gene perturbation associations by differential expression of gene A following perturbation of gene B
Measurement: gene expression by RNA-seq

Increased expression (229):
ARHGDIB, PCDHB1, TM4SF1, SOX14, OR10A6, WT1, AADACL2, FETUB, GRIA2, UNC45B, HCRTR1, ZNF208, SCGN, MEP1A, COL19A1, TMEM212, HRH1, HRH4, FAM187B, HMGCLL1, MYO7B, NPAP1, POSTN, PTGER2, CD68,
RTP3, LOC102724877, EPHB3, SGCA, CCDC83, IL23A, TMEM184A, DBH, NEUROD4, THEMIS, LUZP4, SP6, CD69, CLEC5A, SOWAHB, COPZ2, RIMBP3C, RFX6, HBZ, TAS2R13, ZAP70, POPDC2, DNMT3L, NPIPA6, VSIR,
STYXL2, EIF2S3B, ERVW-1, SULT1B1, PLG, PCDHGA9, ST6GALNAC1, CIMIP2A, CCN3, PMIS2, CCN6, LOC128125822, MDFIC2, CD8B2, CFAP299, H2BW2, GARIN6, CBY2, ELOA2, CBLIF, HTRA4, C20orf202, TMPRSS3, OR8D4, IL31RA,
OR7C1, CHRD, TNFRSF14, EDAR, CCDC13, PTPRH, PTPRC, SCN10A, OR51B5, C10orf67, TRIM31, MS4A3, DYNAP, LTF, SOAT2, ASIC4, GDF9, BLNK, CACNA1S, FOXD1, BANF2, AKR1B10, GOLGA6B, GOLGA6D, SLC6A17,
TTC9B, DRD3, CCDC179, LYL1, VWA7, COMP, TIGD3, CDHR5, ARHGAP20, COX7B2, NXNL1, CEBPE, CDC20B, SPANXC, BTNL3, CPSF4L, GLOD5, ANKRD20A1, TTC16, LYPD5, SH2D1B, DCN, ETV3L, CLEC18B, SLC17A3,
GJC2, GOLGA8T, GCNT3, LHX5, SDS, HSD17B13, PTPN20, SLC4A1, SLC17A8, CLEC9A, SCNN1B, GDPD3, GSTA2, B4GALNT2, FOXS1, GAL3ST2, ABCA13, ERMN, HTR2A, TUBAL3, KRT17, ITPKA, AGR2, NUTM2B, RHAG,
DCT, MBOAT4, CABP7, PMP2, POTEE, APOD, ZP1, ENDOU, GRB14, KCNJ10, SLC30A1, PABPC1L2B, GOLGA2, TTC12, WDR13, RPP38, NAP1L4, TRAPPC9, GRIK4, PRCC, COX10, UBAP1, MAP4K4, SYT1, COL10A1,
TMPRSS2, FBXO31, PRELID2, GPR83, CBX2, CARD6, C11orf91, WNT3A, BTBD16, GRIN1, CDC34, SHMT1, ERCC6L, EIF3B, TRABD2A, SPRY3, DVL3, ZNF215, MPIG6B, LAMP3, RGS11, FBXO6, RLN1, KLF5, PREB,
XK, BTC, S100A1, TMEM88, CFAP119, PTPRQ, MBLAC1, STRIP1, OPTN, SPIB, KCNC2, ZNF329, BOC, ORAI2, LPAR3, TLK1, NPR1, THAP8, RNF187, HERC5, SLC9A7, KHDC1, RETREG3, ASAH2B, TUT4,
PID1, HDHD5, SCLT1, BANP

Decreased expression (104):
CD300A IRX5 GPRC5D EPO LURAP1L ANKRD42-DT SEC22A APOBEC4 PLEK2 LCNL1 KAT2A MTNR1B CD160 ALK FAM86B2 F7 ZNF98 SPDYE6 LRRC55 SLC37A2 OR2A1 NDP LOC112694756 PENK ITGB7
CD27 FAM209A IP6K3 KRT86 FYB2 C16orf78 BTNL2 ANKRD63 KLK15 OR52P1 HPX ATP5F1A ZGLP1 INKA1 CATSPERE LCAT RHOC ASH2L PUSL1 PRDX1 CCDC150 DHRS4L2 TBCD POU5F1 DICER1
FABP6 OGFRL1 CKAP2 RDH16 CD101 SHD SERPINF1 GJA9 RPAP1 NABP2 ITGA5 THRB MUC1 CEP78 ADAMTS13 RXFP1 NOTCH4 GFAP ADPRHL1 PRR19 KLHDC8A LBP ADPRS AIFM2 EML2
ARSJ PGD ZNF354C TM9SF2 RMC1 CGRRF1 SMARCA2 TM7SF3 LRRC51 ZNF572 POP4 CAP1 ANO10 CATSPERG MRTFA FARP2 ZNF222 WDR5 TADA3 HUWE1 CTSA PPIE ZNF385C NR4A2 GIPC2
INSIG1 SYNCRIP GTF3C3 TRIP10

Gene list: CDC42EP2
CDC42 effector protein (Rho GTPase binding) 2. CDC42, a small Rho GTPase, regulates the formation of F-actin-containing structures through its interaction with the downstream effector proteins. The protein encoded by this gene is a member of the Borg family of CDC42 effector proteins. Borg family proteins contain a CRIB (Cdc42/Rac interactive-binding) domain. They bind to, and negatively regulate the function of CDC42. Coexpression of this protein with CDC42 suggested a role of this protein in actin filament assembly and cell shape control. [provided by RefSeq, Aug 2011] (NCBI Entrez Gene Database, 10435)
